Organism: Mus musculus
Source: Enrichr library HDSigDB Mouse 2021
Set type: gene signatures collected for Huntington's disease research
Resource: https://www.hdinhd.org/

Genes (30):
Aqp1 Aqp4 Bbox1 Bhlhe40 Cd44 Ddit4 Erbin Etnppl Gfap Gja1 Glul H2aj Hspb8 Id4 Ifitm1 Ifitm2 Itpkb Nfkbia Nt5dc2 Ntrk2 Rhobtb3 Ryr3 Sema3g Slc5a3 Slco4a1
Sox9 Srsf5 Tjp2 Tmem47 Zbtb16

Gene set: Genes Up-Regulated In HD Grade 2 Markers In Human Cerebellum (HG-U133A) GSE3790
Study: GSE3790
